Organism: Homo sapiens
Source: Harmonizome dataset Tahoe Therapeutics Tahoe 100M Perturbation Atlas
Set type: drug perturbation
Association: gene-drug perturbation associations by differential expression of gene following drug perturbation
Measurement: gene expression by RNA-seq

Increased expression (100):
- MMAB (metabolism of cobalamin associated B)
- RERE (arginine-glutamic acid dipeptide repeats)
- HSP90AB1 (heat shock protein 90 alpha family class B member 1)
- PDE4D (phosphodiesterase 4D)
- ENO1 (enolase 1)
- RAB1A (RAB1A, member RAS oncogene family)
- NFAT5 (nuclear factor of activated T cells 5)
- DOCK5 (dedicator of cytokinesis 5)
- JMJD1C (jumonji domain containing 1C)
- RAB6A (RAB6A, member RAS oncogene family)
- ATP13A3 (ATPase 13A3)
- SGIP1 (SH3GL interacting endocytic adaptor 1)
- DSCAM (DS cell adhesion molecule)
- P4HA1 (prolyl 4-hydroxylase subunit alpha 1)
- RPL11 (ribosomal protein L11)
- PGK1 (phosphoglycerate kinase 1)
- PITPNC1 (phosphatidylinositol transfer protein cytoplasmic 1)
- EEF2 (eukaryotic translation elongation factor 2)
- ASPH (aspartate beta-hydroxylase)
- IFIT2 (interferon induced protein with tetratricopeptide repeats 2)
- MDGA2 (MAM domain containing glycosylphosphatidylinositol anchor 2)
- TBL1XR1 (TBL1X/Y related 1)
- PABPC1 (poly(A) binding protein cytoplasmic 1)
- ANKIB1 (ankyrin repeat and IBR domain containing 1)
- NALF1 (NALCN channel auxiliary factor 1)
- AKAP12 (A-kinase anchoring protein 12)
- WAC (WW domain containing adaptor with coiled-coil)
- RPLP0 (ribosomal protein lateral stalk subunit P0)
- OGA (O-GlcNAcase)
- SPTBN1 (spectrin beta, non-erythrocytic 1)
- HSP90AA1 (heat shock protein 90 alpha family class A member 1)
- PPP3CA (protein phosphatase 3 catalytic subunit alpha)
- LUC7L3 (LUC7 like 3 pre-mRNA splicing factor)
- COL6A3 (collagen type VI alpha 3 chain)
- EPS8 (EGFR pathway substrate 8, signaling adaptor)
- ERC1 (ELKS/RAB6-interacting/CAST family member 1)
- BIRC6 (baculoviral IAP repeat containing 6)
- NBAS (NBAS subunit of NRZ tethering complex)
- NAMPT (nicotinamide phosphoribosyltransferase)
- NR3C1 (nuclear receptor subfamily 3 group C member 1)
- ITGA6 (integrin subunit alpha 6)
- GPC6 (glypican 6)
- MAP1B (microtubule associated protein 1B)
- LOC112694756 (uncharaterized LOC112694756)
- USP3 (ubiquitin specific peptidase 3)
- RAD51B (RAD51 paralog B)
- GNPDA1 (glucosamine-6-phosphate deaminase 1)
- LSAMP (limbic system associated membrane protein)
- TTC3 (tetratricopeptide repeat domain 3)
- PRRC2C (proline rich coiled-coil 2C)
- RORA (RAR related orphan receptor A)
- VIM (vimentin)
- RPL35A (ribosomal protein L35a)
- ARIH1 (ariadne RBR E3 ubiquitin protein ligase 1)
- MED13L (mediator complex subunit 13L)
- ANKHD1 (ankyrin repeat and KH domain containing 1)
- SPAG9 (sperm associated antigen 9)
- ATXN1 (ataxin 1)
- PDE10A (phosphodiesterase 10A)
- NPEPPS (aminopeptidase puromycin sensitive)
- ZCCHC7 (zinc finger CCHC-type containing 7)
- NF1 (neurofibromin 1)
- RACK1 (receptor for activated C kinase 1)
- LPP (LIM domain containing preferred translocation partner in lipoma)
- ELL2 (elongation factor for RNA polymerase II 2)
- ZNF148 (zinc finger protein 148)
- PHLDA1 (pleckstrin homology like domain family A member 1)
- MSI2 (musashi RNA binding protein 2)
- ZMYND8 (zinc finger MYND-type containing 8)
- ADAMTS6 (ADAM metallopeptidase with thrombospondin type 1 motif 6)
- HNRNPU (heterogeneous nuclear ribonucleoprotein U)
- RPS16 (ribosomal protein S16)
- HERC4 (HECT and RLD domain containing E3 ubiquitin protein ligase 4)
- ERO1A (endoplasmic reticulum oxidoreductase 1 alpha)
- WDR45B (WD repeat domain 45B)
- GSK3B (glycogen synthase kinase 3 beta)
- PCBP2 (poly(rC) binding protein 2)
- UBR5 (ubiquitin protein ligase E3 component n-recognin 5)
- EIF1 (eukaryotic translation initiation factor 1)
- RPS24 (ribosomal protein S24)
- HNRNPH1 (heterogeneous nuclear ribonucleoprotein H1)
- LRP1B (LDL receptor related protein 1B)
- TSC22D2 (TSC22 domain family member 2)
- BNIP3L (BCL2 interacting protein 3 like)
- HSPD1 (heat shock protein family D (Hsp60) member 1)
- AKAP13 (A-kinase anchoring protein 13)
- EIF4G2 (eukaryotic translation initiation factor 4 gamma 2)
- CSNK1A1 (casein kinase 1 alpha 1)
- KCNMA1 (potassium calcium-activated channel subfamily M alpha 1)
- NAP1L1 (nucleosome assembly protein 1 like 1)
- ZNF292 (zinc finger protein 292)
- ANKRD17 (ankyrin repeat domain 17)
- FBXW7 (F-box and WD repeat domain containing 7)
- YWHAE (tyrosine 3-monooxygenase/tryptophan 5-monooxygenase activation protein epsilon)
- MED13 (mediator complex subunit 13)
- FMNL2 (formin like 2)
- RTN4 (reticulon 4)
- KMT2C (lysine methyltransferase 2C)
- HNRNPA1 (heterogeneous nuclear ribonucleoprotein A1)
- DDX1 (DEAD-box helicase 1)

Decreased expression (100):
TRIO, CD55, MT2A, EXT1, IGFBP3, LAMB3, AGAP1, SAMD4A, LRRFIP1, FN1, CXCL8, COL5A1, GPRC5A, TIMP1, EFNA5, PHLDB2, TBC1D5, TPM4, SIPA1L3, ASAP1, WSB1, HSPA5, IQGAP1, TPT1, TBC1D8,
CTNNA1, MBD5, SLC25A37, NRIP1, RPS13, ALCAM, MSN, TXNRD1, SMC5, PSD3, USP34, TPM3, SLTM, RICTOR, RPLP1, LDHA, TMSB10, PIAS1, RPS25, YBX3, RPL4, POTEF, RBFOX2, FLNB, P4HB,
ARHGAP32, ARB2A, MAP4, MFF, SLC38A1, MYO6, FOXP1, CDH13, RB1CC1, MACF1, NCOA7, CD44, NEDD4L, SMYD3, PTMA, CRIM1, XPO1, PKM, NDRG1, ITGB1, RBM39, PARD3, DOCK4, GNB1, MYO1E,
ASCC3, RPS19, CALU, CTBP2, IGF2, EIF4G3, DNAJC5, CDK19, SEC31A, ARRDC3, B4GALT5, GARS1, LMO7, ERGIC1, VCL, STC1, GLG1, MYCBP2, CLTC, RNF149, RPS12, ATP2B1, SERBP1, RPS3, RCOR1

Gene set: Berbamine (dihydrochloride)_NCI-H596
Berbamine (dihydrochloride) perturbation in NCI-H596 cell line (Tahoe Therapeutics)
